MITF (DataSet_01_207)
Homo sapiens, KnockTF

Method: differential expression after knockdown or knockout of a transcription factor or cofactor; direction is not given

Most changed genes, in the source's order (500):
FST, CXCL10, ITGA10, IFIT2, SLITRK6, XAF1, IFI44L, LRP2, IFIT1, NRXN3, MOXD1, TM4SF19, MME, VCAN, PTPRZ1, PPARGC1A, PMEPA1, AMBN, IL24, GYG2, RSAD2, PRDM7, PLXNC1, ITIH5, FRMD4B,
SERPINA3, SERPINB2, ANO3, TNC, RIGI, STK32A, CA8, IFIH1, KCNAB2, SEMA6A, ADAMTS1, FCRLA, TCN1, CCDC146, SERPINF1, GBP1, PTGS1, NGFR, PRSS35, RAB27A, TNFAIP6, MLANA, TAFA2, BIRC3, CDH19,
MREG, PTGS2, AHNAK2, MATN2, SERPINB10, HOXB13, AXL, NR4A2, MET, GALNT5, GRK3, MMP15, P3H2, USP53, SPATS1, FLT1, CST2, CABLES1, NAV2, PDE7B, RTP4, IFIT3, TRIM63, NT5E, FREM2,
TTLL6, PARP9, AREG, ART3, OAS1, BAAT, MPZ, ABCB5, ATP8B4, IFITM1, GBP2, SLC35F1, PLPP3, PTX3, LOXL3, TRPM1, IFI44, CPN1, C1QTNF3, ABCA8, KCNN2, DIPK1A, TYRP1, DIPK1C, TCAF2,
OAS3, IFI27, UGCG, ANGPTL1, ALDH1B1, COL4A1, SAMD9, SORBS1, INHBA, GMPR, ARHGAP28, NTM, RFTN2, IRF7, RPS6KA5, FAM131B, CCL2, MAP2, NPY6RP, NRG3, LONRF1, ABI3BP, FAM167B, OLFML3, MLPH,
CDCA7L, GPC6, SETDB2, SYTL5, ARHGAP26, TMEM140, SLC16A10, ZNF280A, IGSF3, TNFRSF12A, TBC1D7, MCAM, NAALADL2, ACVR1C, RELN, S100A3, TSPAN10, STARD13, FMN1, ARSJ, TMEM144, DHX58, SLC17A6, SERTAD4, PODXL,
ADAM19, EPHB3, SEMA3B, CEMIP2, LPL, UPP1, MAP1B, LAMA4, HAS2, ITGA2, IFIT5, PARP14, JUN, DOK1, ADCY1, FAM124A, MMP16, APOL6, PPFIBP2, DAPK1, TGFA, RXRG, USP18, SP110, GRIK2,
GPR155, POLE2, MIR21, ISG15, RFLNB, H19, SLC26A2, FLRT1, FAM107B, CMTM5, EDIL3, SLC45A2, ARHGAP6, BHLHE41, LZTS1, NRCAM, SRPX2, DTX3L, ADAMTS9, NR4A1, FAM161A, FOS, SCHIP1, CHL1, SPATA13,
CADM4, GAB2, TRPM8, P4HA3, TRAF1, SAMD9L, SEL1L3, CMPK2, COL5A2, ANTXR1, RBMS3, FGF2, ACAN, EHD3, IDO1, ANGPTL7, PDE1A, NARS2, SERPINB8, GALM, LPAR3, PITPNC1, FABP7, PIR, LGI3,
HCG4, CDCA7, GEM, SLC7A5, TSPAN13, ARHGDIB, CD200, IL7R, TLE4, LAMB3, FGL2, CCN1, FLRT3, SLC6A15, COL19A1, SOX2, CNTN6, ANKH, TAFA3, PLEKHA2, TMEM51, LPAR1, KITLG, IRF1, GCNT2,
MYO3B, TRAF3IP2, TRPM3, PDE1C, SIPA1L2, PDE3B, RAB3A, ERO1B, PCSK5, EPHA5, SLC22A17, ARHGAP11A, MRPL44, ELOVL6, FOXD3, TNFRSF19, AFAP1L2, INSC, TBX3, SOSTDC1, VTN, RRAGD, FGFBP2, TRANK1, PARP12,
SP100, SIRPA, IRX6, BAIAP2L1, SLC7A2, JAK2, EFHD1, RCAN1, KCNMB4, MCOLN3, MBP, BBS12, GPRC5B, DPYSL3, DST, LYST, VDR, SEC14L2, SLAMF7, RAD51, BCL6, DPYD, CCDC80, TRPV4, FCGR2A,
ST8SIA5, ID1, PTHLH, MYO1E, PLXNB3, RRM2, KHDRBS3, SEMA5A, SLC16A7, NT5DC3, RTTN, BCAN, TMEM268, BEST1, CDC6, TMEM100, TOX, DDX60L, CLSPN, BRCA1, ADAMTS6, CYP1A1, GALE, BFSP1, DNAJC6,
NBL1, WDHD1, FOLH1, ERCC6L, AP1S3, IGFBP3, MSH2, SERPIND1, SOCS2, FAR2, CYP24A1, IFI35, TMEM47, TNFRSF14, MYO10, ZBTB20, HMGCS1, FSTL5, SEMA6B, H4C8, BNC2, LIF, MRPS25, ADGRL2, B3GALT2,
DNA2, MYB, TNIK, BLM, FHDC1, MCM10, ADAMTS17, CTHRC1, CSRP2, CDK15, ESCO2, SNAI1, HSD17B14, NTRK1, CAB39L, SPIN4, COQ3, TTYH1, TRIP13, ACSF2, H2BC21, PDLIM4, C18orf54, KLF9, ETS1,
PBK, OCA2, RASSF3, JAG1, RNF152, STC1, EXO1, PDE3A, ZNF536, MAP2K6, LMNB1, CAP2, MIA, SLC29A1, SLC8A1, PDSS1, BUB1B, CCDC15, SLC7A8, CHAF1B, SFRP1, GALNT2, LIFR, EGR3, CLSTN3,
CA5B, SULT1B1, SNORD25, NFATC2, CDKN2B, OR4F15, RELB, STAT1, MCM4, COL4A2, PKMYT1, PLAT, RAD51AP1, HACD1, STAT2, MERTK, CDK14, CCL5, SH3D19, HTR2B, PIP4K2A, NUAK1, CRYZ, ZNF749, IKZF2,
ARHGAP19, WDR17, MAF, NMI, HAPLN1, DTL, EGR1, MMP8, FOSB, ZNF704, SPP1, SLIT2, IER3, LCP1, H1-1, TMEM45A, HERC3, SPC25, PRELID2, PLCB1, TENT5A, ATAD2, HPGD, IL11, CARNMT1,
DCAF4, MYO5A, NUP210, NPTX1, CDCA5, CA14, GINS1, SHFL, BRIP1, TCF19, ADAMTS15, KCNS3, TTF2, TBC1D14, COL8A1, GAS7, SLC25A15, CCNE2, MAML3, PKNOX2, HPS4, CHEK1, H1-5, AKAP6, MYO1D,
SEPTIN6, ANK3, ENO2, POP1, SGCD, NEDD4L, DUSP5, PGM2L1, MAN1A1, NKAIN4, KIF21A, AURKB, YPEL2, FASTKD1, SLC47A1, TANC2, IL6R, PRUNE2, WDR76, PLSCR4, VANGL1, SLITRK2, NCKAP5, SCCPDH, RNF122
